Gene list: PDK1_knockout_80_GSE26290
Species: Homo sapiens
Database: Enrichr library Kinase Perturbations from GEO
Study: GSE26290
Set type: genes differentially expressed after knockdown, knockout, mutation or overexpression of the named gene
Resource: http://www.ncbi.nlm.nih.gov/geo/

Up-regulated or higher (300):
ABCB1, ABCC3, ACP3, ACRBP, ACTR3B, ADAMTS6, ADGRG3, ADORA3, ADRB1, AEBP2, AFAP1L1, AHNAK, AHNAK2, AHRR, AKR1B10, ALCAM, AMER2, ANG, ANO1, ANTXR1, AR, ARAP3, ARFGEF3, ARHGAP32, ARHGEF37,
ARHGEF5, ARMCX1, ARSG, ASB2, ASB9, ATOSA, ATP6V0D2, AVIL, B3GNT4, B4GALNT2, B4GALT6, BATF3, BRWD1, BTBD18, BTG1, C16orf46, C20orf141, C20orf96, C5orf22, C6orf15, CA2, CACNA1S, CACNG6, CARMIL1, CASS4,
CATSPER2, CCDC159, CCDC17, CCNB1IP1, CCNJ, CD14, CD160, CD8A, CD96, CDC42EP1, CFP, CHAD, CHD7, CHST12, CIMAP1B, CLDN15, CLEC4M, CNBD2, COA4, COCH, COL6A2, COPZ2, CPA5, CPD, CPE,
CPNE5, CPT1A, CREBRF, CRLF1, CRYBG3, CSGALNACT1, CTBP2, CTLA4, CTXN2, CXCR6, CYP2S1, CYSLTR1, DAPK1, DENND1C, DNAH8, DNM3, DOCK8, DSTYK, DTX4, EEF2KMT, EFCAB3, EFNB2, ELF1, ENKUR, ENTPD2,
ERBIN, ERCC6, ESR1, EVI5, EXTL1, EZH1, FAM110D, FARP2, FAT1, FBXL13, FCAMR, FCER1G, FCGR2A, FCHO2, FNDC3A, FOLR2, FOXO3, FST, FTMT, FUT8, GADD45B, GARIN3, GJA5, GLO1, GLT6D1,
GM2A, GNAQ, GPAT3, GPRIN3, GRM3, GSPT2, GSTM3, GZMH, H1-2, H2BC10, HACD1, HACD4, HIC1, HIP1R, HIPK2, HLA-DOA, HLX, ICOS, IFT43, IL12RB2, IL15, IL23A, IL36B, IL4, IL7R,
IRAK2, ITCH, ITGA4, ITGAE, ITSN1, JAKMIP3, KCNJ8, KCTD12, KDM5C, KIAA0319, KIF3A, KIT, KLF11, KLHL8, KMT2C, LAG3, LDOC1, LENG8, LOC81691, LPL, LRP3, LRRC34, LRRC38, LYPD6B, MACO1,
MAF, MALT1, MARCHF8, MATN2, MEIS3, MOB2, MTSS1, MXI1, MYBPHL, MYLK2, N4BP2L1, NBEAL1, NEURL3, NPPA, NRP1, NT5E, OLFM1, OPTN, ORAI1, OSGIN1, OTOS, OTX1, P2RX3, P2RX7, P2RY2,
P2RY6, PAH, PAPSS2, PBXIP1, PCDHB6, PCMTD1, PDE7A, PDE8A, PDZD9, PEAK1, PGAP4, PHC3, PHF20L1, PHOX2A, PIK3R5, PIM1, PINK1, PKP2, PLCG2, PLSCR1, PLSCR4, PLXDC2, PNPLA7, POLR3GL, PPARG,
PPP1R3G, PRAM1, PRDX6, PRRG4, PSCA, PTPN13, PYGL, RAB31, RAB34, RABAC1, RAPGEF3, RASL10A, RBM39, RELL2, RESF1, RGS1, RIPOR3, RMDN2, RNASE4, RNF128, RNF166, RNF169, SAMSN1, SELENBP1, SELENOP,
SEMA6D, SESTD1, SFRP2, SHC4, SLC16A9, SLC17A5, SLC20A1, SLC22A7, SLC38A6, SLC41A2, SLC4A4, SLC5A3, SNAPC5, SNX32, SNX9, SOFU1, SPRED3, SPRY2, ST8SIA5, STX16, SULT2B1, TAB2, TANC2, TBC1D4, TCF4,
TCL1A, TF, TLE1, TMEM176B, TMEM260, TMEM273, TMEM35B, TMEM71, TNFRSF4, TNFSF13B, TRAF1, TREML2, TTC12, TXNIP, USP48, WLS, XDH, ZBTB20, ZBTB38, ZC3H12A, ZCCHC12, ZCCHC7, ZCWPW2, ZER1, ZNF208

Down-regulated or lower (300):
KLHL26, ALKBH5, PARP2, LRP2BP, INO80E, ERF, ARPC5, ERMARD, DHX15, INPP5J, CPLANE1, CHFR, RPLP2, ATP5F1B, AGXT, PIGK, EXOC8, DCP1B, MZT2A, RPL19, RPS5, DOLPP1, SLC60A1, APEX2, BLMH,
CAPZA1, AKR1A1, TTBK1, DGKZ, GPX4, WDR44, RPUSD1, FBXO45, MRPL51, MON1B, ARL6IP4, PHKA2, NT5M, TOP3B, RASSF2, HTATIP2, RDX, EIF3A, ERLEC1, SPG21, ING1, POLQ, SEH1L, ACTB, TOMM34,
MBLAC2, RB1, MRPS14, KCNQ2, SIPA1L1, UBFD1, TALDO1, PABIR2, TCP1, RPL27A, IDH3G, DDX3X, NDUFB9, KAT14, TXN2, ARSB, RPL7A, RPS29, TSNAX, DCP1A, MTMR12, KIF27, ARL5B, RPL3, CRKL,
CWF19L1, HNRNPF, DERL3, SNW1, ZPBP, NPLOC4, TBL3, RPS2, PTDSS1, KCNK3, COG4, LRRIQ3, BACE1, RPL28, UBE2Q1, SCMH1, RSPRY1, ANAPC5, POLM, GYPC, IVNS1ABP, DIDO1, TYRO3, MTREX, CNTN2,
KPNB1, COPS6, OXSR1, DLGAP1, GNA11, PIP4K2B, RPL10A, LMX1B, INTS15, MAFK, AKIRIN1, RPRD1B, EIF4H, SDCBP, RNF41, NABP2, SMAD2, YWHAE, G3BP1, INTS5, MAP10, U2AF2, STUB1, GABPA, MTARC2,
ARID2, DBR1, NTAQ1, CSNK2A2, SPPL2A, RBM14, KARS1, FUNDC2, RPL11, SLCO2A1, MTA2, PCBP1, POLD3, AUP1, ANAPC4, RRAS2, SSRP1, ASAH1, PEDS1, MLLT1, HIGD2A, RPS15, MRPL4, TMEM183A, DEDD,
RPS26, C1GALT1, SLC9A6, TRAK2, CD248, ABCA2, ACLY, NEDD8, RBKS, TAF6, MAP1S, CDK2AP1, MRPL43, TRIM27, ABHD17A, GSKIP, SENP1, ZNF335, EOGT, NDUFS1, TTC21A, CACNB1, SEPSECS, VTI1A, EIF3G,
B3GALT2, CS, SLC38A1, DPP9, USP37, NDUFB11, FASTKD4, ASB8, RPL18, ATE1, RPS13, PGM1, RNF40, DDHD1, SIX4, MIEF1, TMOD3, YTHDF1, C19orf25, BZW1, BRMS1L, TRIM28, SPCS2, TFB2M, IMMT,
PABPC4, DBNDD2, PIGY, UQCRFS1, B4GALNT1, SAP30BP, HNRNPH3, PRKAR2A, MRPL21, CGGBP1, ANKRD46, ATP8A1, NLN, ACP7, MAPK1, ATXN1L, NSMCE2, ZC3H7B, SLC5A1, PLEKHJ1, EIF3B, MED14, RSPH3, UQCRC1, ATXN7L3B,
PSMC5, GGA1, RAB7A, EXOSC5, SHPRH, TMX3, MAPKAP1, LSM11, AURKAIP1, RANBP6, RPL38, SFR1, PSMC3, LTAP1, FASTKD3, DNAJB1, HTT, NUDT3, PFDN5, NDUFS3, PYROXD1, HSP90AB1, SOX11, SNIP1, OSBP,
PTPA, CPSF3, TRAF2, MGAT1, ODF2, TRO, NUP50, ETFA, PTGR3, ZNF574, C2orf68, POLE3, RBBP6, ACSL5, RBSN, DCTN3, ATP6V1G1, SUDS3, TFIP11, ARHGAP21, SHLD2, SLCO5A1, IGFBP7, RPL6, SPAST,
TBC1D31, WDR18, POC1A, LEMD3, R3HDM4, USPL1, DDA1, IFT81, GPATCH8, WDR48, RPL10, EEF1A1, CAMK2D, NDUFA13, UEVLD, RWDD2A, EXD2, EGFL7, RPS23, RPS14, NDUFV1, SCYL1, RPL13, MYBBP1A, AKT1
